Organism: Homo sapiens
Source: Harmonizome dataset Tahoe Therapeutics Tahoe 100M Perturbation Atlas
Set type: drug perturbation
Association: gene-drug perturbation associations by differential expression of gene following drug perturbation
Measurement: gene expression by RNA-seq

Increased expression (100):
TXNRD1, GRAMD1B, TFPI2, HSP90AB1, RTN4, ITGB1, PM20D1, USP3, PABPC1, TOP2A, AKAP12, FGB, NAMPT, VIM, RAD21, WDR43, PSMD14, APP, TPD52, SLC2A3, YWHAE, YWHAZ, NPM1, NUP58, HNRNPU,
YBX3, PPP2R2A, RBM39, FAM168A, TMEM123, CYRIB, TPM3, SPTBN1, YME1L1, FXR1, EIF3H, ZNF292, CCNL1, HSP90B1, SLC38A1, MKI67, MATR3, SYNCRIP, PTP4A1, PRKDC, MORF4L1, AP2B1, KHDC4, SEMA3C, YBX1,
BCLAF1, GAPDH, CANX, SLC7A11, MARCHF6, TFG, TNPO1, ZFAND3, HSP90AA1, HIF1A, KMT2E, CHN1, ADAM17, SPAG9, LUC7L2, CALM2, DGKD, ARL5B, ECT2, AGFG1, MIS18BP1, ANKRD28, TUBB, ANLN, ADAM9,
CALR, CXCL8, WTAP, MTMR3, DHX15, PDIA6, HSPA5, ENAH, CYP24A1, QKI, KDM3A, PLEKHB2, RPS4Y1, PPP3CA, CTNNB1, TPX2, RPL4, IQGAP1, WBP11, CAPZA2, HSPD1, LAPTM4A, EEF1A1, PPP2R5E, TPM4

Decreased expression (100):
- ROBO2 (roundabout guidance receptor 2)
- PDE4D (phosphodiesterase 4D)
- THSD4 (thrombospondin type 1 domain containing 4)
- SAMD4A (sterile alpha motif domain containing 4A)
- PITPNC1 (phosphatidylinositol transfer protein cytoplasmic 1)
- DOCK4 (dedicator of cytokinesis 4)
- CMIP (c-Maf inducing protein)
- SMOC1 (SPARC related modular calcium binding 1)
- GBE1 (1,4-alpha-glucan branching enzyme 1)
- FNDC3B (fibronectin type III domain containing 3B)
- SHANK2 (SH3 and multiple ankyrin repeat domains 2)
- EGFR (epidermal growth factor receptor)
- IGFBP3 (insulin like growth factor binding protein 3)
- TMSB10 (thymosin beta 10)
- HIVEP2 (HIVEP zinc finger 2)
- AGAP1 (ArfGAP with GTPase domain, ankyrin repeat and PH domain 1)
- ATXN1 (ataxin 1)
- ZSWIM6 (zinc finger SWIM-type containing 6)
- FMNL2 (formin like 2)
- VPS13B (vacuolar protein sorting 13 homolog B)
- ARHGAP26 (Rho GTPase activating protein 26)
- IMMP2L (inner mitochondrial membrane peptidase subunit 2)
- FTL (ferritin light chain)
- MT2A (metallothionein 2A)
- KCNMA1 (potassium calcium-activated channel subfamily M alpha 1)
- PTPRM (protein tyrosine phosphatase receptor type M)
- UBASH3B (ubiquitin associated and SH3 domain containing B)
- MAML3 (mastermind like transcriptional coactivator 3)
- RAD51B (RAD51 paralog B)
- HERC4 (HECT and RLD domain containing E3 ubiquitin protein ligase 4)
- KYNU (kynureninase)
- DOCK5 (dedicator of cytokinesis 5)
- EXT1 (exostosin glycosyltransferase 1)
- FLNB (filamin B)
- INTS6 (integrator complex subunit 6)
- GLIS3 (GLIS family zinc finger 3)
- NFAT5 (nuclear factor of activated T cells 5)
- ARIH1 (ariadne RBR E3 ubiquitin protein ligase 1)
- TRIO (trio Rho guanine nucleotide exchange factor)
- UTRN (utrophin)
- NHS (NHS actin remodeling regulator)
- EFNA5 (ephrin A5)
- EHBP1 (EH domain binding protein 1)
- LPP (LIM domain containing preferred translocation partner in lipoma)
- NEBL (nebulette)
- P4HB (prolyl 4-hydroxylase subunit beta)
- NLK (nemo like kinase)
- CTBP2 (C-terminal binding protein 2)
- CUX1 (cut like homeobox 1)
- MYO1E (myosin IE)
- ZBTB20 (zinc finger and BTB domain containing 20)
- ERBIN (erbb2 interacting protein)
- DST (dystonin)
- TTC28 (tetratricopeptide repeat domain 28)
- USP34 (ubiquitin specific peptidase 34)
- EPAS1 (endothelial PAS domain protein 1)
- NDRG1 (N-myc downstream regulated 1)
- CDK13 (cyclin dependent kinase 13)
- RPS8 (ribosomal protein S8)
- RPL37A (ribosomal protein L37a)
- ARHGEF28 (Rho guanine nucleotide exchange factor 28)
- PHLDB2 (pleckstrin homology like domain family B member 2)
- PCNX4 (pecanex 4)
- ASAP1 (ArfGAP with SH3 domain, ankyrin repeat and PH domain 1)
- NEGR1 (neuronal growth regulator 1)
- NF1 (neurofibromin 1)
- SLC35F3 (solute carrier family 35 member F3)
- RPL36 (ribosomal protein L36)
- SPDYA (speedy/RINGO cell cycle regulator family member A)
- ANKRD12 (ankyrin repeat domain 12)
- SNX14 (sorting nexin 14)
- FNIP1 (folliculin interacting protein 1)
- NPAS2 (neuronal PAS domain protein 2)
- TBC1D22A (TBC1 domain family member 22A)
- EGR1 (early growth response 1)
- SUPT3H (SPT3 homolog, SAGA and STAGA complex component)
- SIPA1L1 (signal induced proliferation associated 1 like 1)
- MGAT5 (alpha-1,6-mannosylglycoprotein 6-beta-N-acetylglucosaminyltransferase)
- RBMS3 (RNA binding motif single stranded interacting protein 3)
- RPL23 (ribosomal protein L23)
- TAF15 (TATA-box binding protein associated factor 15)
- WAC (WW domain containing adaptor with coiled-coil)
- LRCH3 (leucine rich repeats and calponin homology domain containing 3)
- RPS17 (ribosomal protein S17)
- RPS19 (ribosomal protein S19)
- SBF2 (SET binding factor 2)
- EXOC6B (exocyst complex component 6B)
- COPA (coat protein complex I subunit alpha)
- RPL31 (ribosomal protein L31)
- PTPRJ (protein tyrosine phosphatase receptor type J)
- TANC2 (tetratricopeptide repeat, ankyrin repeat and coiled-coil containing 2)
- BASP1 (brain abundant membrane attached signal protein 1)
- VCL (vinculin)
- SRGAP1 (SLIT-ROBO Rho GTPase activating protein 1)
- EIF4G3 (eukaryotic translation initiation factor 4 gamma 3)
- TTC3 (tetratricopeptide repeat domain 3)
- MSRB3 (methionine sulfoxide reductase B3)
- GLS2 (glutaminase 2)
- PRKCE (protein kinase C epsilon)
- BRD2 (bromodomain containing 2)

Set: Bestatin_NCI-H2030
Bestatin perturbation in NCI-H2030 cell line (Tahoe Therapeutics)
